Set: Genes Up-Regulated In Pons Of 28 Week WT Mice Vs Atxn 1 154Q/2Q Mice Both Treated With Vehicle GSE114674
Species: Mus musculus
Database: Enrichr library HDSigDB Mouse 2021
Study: GSE114674
Set type: gene signatures collected for Huntington's disease research
Resource: https://www.hdinhd.org/

Genes (1694):
Ubash3b, Cst3, Fjx1, Gpr62, Tsc22d3, Adamts2, Aldh3a1, Rreb1, Htr1b, Sigirr, Slc14a1, Cacna2d3, Slc6a8, Clgn, Rcan2, Tmed10, Col27a1, Cdh20, Limk1, Apba2, Ppp2r5b, Sbk1, Vsx2, Mmp15, Slc22a23,
Xylt1, Coro2b, Stx1b, Ldlr, Emc6, Nfe2l1, Lrig1, Nipal2, Cideb, Mdga1, Sfrp1, Kcna2, Tle1, Far1, Rspo2, Amz2, Fcmr, Ston2, Pdyn, Sucla2, Serpinf1, Lhx5, Palmd, Ccdc89, Nmb,
Nrp2, Slc25a25, Rnf5, Mtx3, Kcna6, Mt3, Gle1, Eif1b, Gal, Fmnl1, Ttyh1, Nxpe3, Manf, Epx, Slc39a12, Katnal1, Zyx, Chek2, Nrtn, Rtkn2, Pdgfb, Farp1, Adamtsl2, Nes, St6galnac3,
Mrrf, Ermn, Il1rapl2, Map7d2, Prkcd, Stau2, Tril, Phka1, Pik3c2b, Tpmt, Ankrd34b, Flt1, Tm6sf1, Ilrun, Uba6, Sack1d, Amd1, Fgf12, Aldh1a7, Svip, Hdac8, Sspn, Elovl1, Smad7, Cipc,
Emc3, Arl8b, Syt7, Irx4, Ncs1, Rnf157, S100a10, Aldh1l1, Ntm, Ccdc92, Plekhh1, Foxj1, Aspg, Tph2, Wfdc1, Sel1l3, Rnd2, Cln5, Uchl5, Tmem114, Fam78b, Itsn1, Npy2r, Adm, Cryab,
Mgat5, Dnai1, Zdhhc9, Sox18, Nadk2, Fkbp1b, Cops9, Frmd4b, Ina, Sap30l, Adamtsl5, Bnip3l, Grb14, S100a13, Acvr1c, Sh3gl2, Cntnap4, Hapln4, Rap1gap2, Cdk8, Arhgap11a, Tmco1, Ybx3, Scn1b, Psd2,
Chp1, Abcc12, Capn2, Erbin, Taldo1, Pappa, Cdc42ep4, Fscn1, Pdgfd, Pla2g7, Palm3, Septin1, Slain1, Grid2ip, Itga1, Paqr8, Bicd2, Dlk1, Spp1, Pdlim2, Acsl6, Lepr, Mfsd2a, Lamtor5, Nmral1,
Stard3, Ptprd, Sema6d, Sorbs1, Snw1, Rnf181, B3galt1, Napg, Pamr1, Slc25a22, Dusp1, Cog4, Tpst1, Cep41, Sstr3, Slc22a3, Calca, Tmem126b, Plxna2, Sox10, Inhbb, Piwil2, Hlf, Inf2, Acap2,
Adamts4, Vstm4, Snap91, Cryba2, Sfn, Wnk1, Cpne9, Gde1, Nos1, Rnf182, Synm, Lamp2, S1pr1, Mrpl42, Cdh22, Tspan17, Rapgef5, Shisa4, Kazn, Calb2, Cd164, Myoc, Nrsn1, Ano4, Pafah1b1,
Lsr, Csnk1g2, Kmt5a, Fut8, Tmx2, Pnkd, Abhd3, Cygb, Mtmr2, Fgfrl1, Ufsp2, Lgi4, Mfap3l, Nt5m, Tapt1, Tmem176a, Sh3pxd2b, Apba1, Epb41l1, Mrps25, Stard3nl, C1qtnf5, mt-Nd4l, Adam23, Mbp,
Lemd1, C2cd2, Plcd4, Zbtb26, Ube2d1, Pgm5, Rab29, Prima1, Podxl, Pbx3, Ntsr2, Map1lc3b, Ostf1, Vav2, Mapk4, Rassf2, Ptgs2, Ak3, Ntrk2, Gprc5b, Tspan2, Lurap1, P4ha1, Parg, Rbms3,
B4galt4, Itga9, Stbd1, Fam107b, Pcdhac1, Osbpl1a, Caskin2, Acsl3, Rdh5, Ier5l, Neurod6, Slc25a33, Scand1, Leprot, Timp4, Mospd2, Chat, Grm8, Fgfr2, Msi2, Insc, Atp1a1, Adamtsl4, Mog, Foxq1,
Usp53, Scly, Taf10, Shisa8, Chml, Ldb3, Canx, Spag5, Pdzd2, Carnmt1, Asap1, Mboat1, Gpm6b, Pgrmc2, Rb1cc1, Tspan5, Ndnf, Atg4c, Iqsec3, Niban1, Lipa, Josd1, Tom1l2, Edem1, Selenok,
Nxph4, Fgf1, Apoc1, Mmd2, Mthfd2, Chrm2, Ankrd35, Slc38a5, Sparcl1, Cadps, Cyyr1, Nxph1, Dffa, Ache, Ccdc184, Vegfa, Wwtr1, Th, Fer1l6, Irx2, Mdh1b, Gem, Nefm, Frmd5, Elavl4,
Smox, Slc25a1, Sst, Gpr37l1, Sv2b, Plekha8, Raly, Lin7b, Rnaseh2c, Tmem62, Slc16a1, Edn3, Erfl, Gnas, Phox2a, mt-Nd2, Slc6a9, Nudt3, Degs1l, Rab10, Chrna4, Them4, Actg1, Ly86, Crh,
Fam184a, Nrxn3, Trim59, Ccnyl1, Phactr3, Kcna1, Pde6c, Lrrc38, Abce1, Rab37, Mmp17, Amot, Irf2bp2, Fbxw7, Ccdc74a, Arhgdig, Mkks, Hcn2, Srgap1, Stk32a, Neto2, Prelp, Gpt, Rgs7bp, Hapln2,
Tnfrsf21, Ecel1, Ube2v2, Tex52, Cd63, Tpcn1, Garre1, Gask1a, Rnf13, Plaat3, Acly, Hsd17b7, Auh, Abcb7, Kif21a, Ppp1cc, Elovl7, Hepacam, Mid1ip1, Hibch, Add1, Gpam, Neat1, Ppfia3, Nrbf2,
Coxfa4l2, Ank1, Cthrc1, Hrh3, Inhba, Mme, Trim36, Sv2c, Adarb1, Cplx2, Myrf, Slc25a13, Bcat1, Gja1, Fam185a, Cdc37l1, Cbfb, Agfg2, Hs3st3a1, Layn, Sigmar1, Rhog, Klf10, Ak5, Ptger3,
Vdr, Sptssb, Ap3s1, Bace1, Ahnak2, Hmgcr, Tex2, Tmem178b, Arsk, Egfl7, Olfm4, Coa4, Sat1, Micall1, Jpt2, Slc2a1, Tlcd3a, Plp1, Fam135b, Htr2a, Arpp19, Anapc15-ps, Baalc, Ano3, Pop5,
Higd1a, Nkd1, Dnajc21, Dio2, Ywhah, Kcnc3, Mtrex, Fkbp2, Dnajc28, Pcyox1l, Zdhhc18, Chrna6, Atp2a2, Itfg1, Rerg, Map2k2, Fermt2, Lrrc8c, Fdft1, Lcat, Medag, Tdrkh, Ushbp1, Slc6a1, Ttpa,
Tmeff1, Tspan13, Bmp2k, Rhobtb3, Csk, Mrpl51, Tafa3, Ptgr2, Cab39, Hmbox1, Gcat, Kcns1, Septin3, Crtac1, Kif5c, Cbs, Arl2bp, Cd44, Nckap1, Tmem132c, Gpr4, Gamt, Cldn11, Trim37, Med9,
Mbnl1, Atp2b2, Nrip3, Chn2, Lpo, Jcad, Ccdc13, Nuak1, Ube2w, Pitpna, Rgs6, Dnm1, Gm2a, Cntfr, Ranbp6, Nat1, Gask1b, Tent5a, Plpp3, Cript, Phkb, Fos, Ghitm, Usf2, Rhob,
Lypd1, Acbd5, Gjb1, Hspa12a, Kcnh3, Entpd5, Ttll5, Apoe, Papss2, Vxn, Spire1, Efr3a, Abtb2, Tmem256, Etnppl, Pradc1, Adam19, Kif3c, Ttc1, Mcf2, Hsd3b7, Fam20a, Tmem230, Syt4, Atpaf1,
Smtnl2, Csrp1, Card10, Calcr, Ldlrad4, Fnbp1, Ntsr1, Tlcd3b, Pex13, Lfng, Tmeff2, Dok5, Nacc2, Snx5, Igsf1, Stmn4, Mrap2, Pacsin2, Mag, Aacs, Yjefn3, Fosl2, Trim9, Whrn, Rarres1,
Sdf2l1, Tanc1, Fabp5, Ccdc25, Hey1, Cd55, Septin5, Tigar, Met, Syt2, Pmp22, Dnlz, Timp3, Tubg1, Akt3, Npl, Sowahb, Pcyt2, Ufsp1, Nefh, Golga7, Serpind1, Amigo1, Extl1, Jun,
Prr18, Fam53b, Marchf11, Ppp1r3c, Josd2, Loxl1, Cyp26b1, Dlg1, Ppp2r2c, Cerk, Nfia, Scn4b, Slc1a2, Grin3b, Igsf21, Tmem65, Smim3, Zfp91, Nipal4, Tppp, Iqsec1, Pter, Phlda3, Gjc3, Rtn3,
Fgfr3, Syt3, Lgi2, Cdr2, Dync1li2, Atf4, Agtr2, Meak7, Dnajb11, Atp6ap2, Homer1, Rab1a, Rpp14, Med20, mt-Co1, Tmtc4, Maoa, Mpc2, Fbxo31, Tmod1, Megf11, Ywhag, Fgf18, Nrarp, Gja5,
Atp1b2, St8sia5, Eps8, Mras, Serpinh1, Bpgm, Chrm5, Ndufaf5, Unc5b, Tec, Tlcd1, Zfand5, Myorg, Rgs4, Tpm4, Abhd5, Ndel1, Uts2b, Cabp1, Chad, Icam2, Prkag3, Epn3, Dock10, Dact3,
Cenpm, Idh1, Arap2, Htr1d, Dmp1, Mtus1, Lhx3, Pcbp3, Rpgrip1l, Rgs7, Slc12a2, Fam163a, Tagln3, Slc6a4, Tom1, Ap1s2, Pde2a, Mrpl48, Marf1, Pcyt1a, Pex5l, Iglon5, Cd93, Alg14, P2rx6,
Bhlhe41, She, Trim16, Hpcal1, Slc10a4, Tpgs2, Herpud1, Gipc3, Sec11c, Mapk8, Pmm1, Echdc1, Fam20c, Picalm, C1ql2, Ndufab1, Ttl, Habp4, Grm4, Fn3k, Eva1a, E2f5, Kctd9, Cep76, Grina,
Nlk, Galnt9, Fbxo2, Rab3b, Micos10, Hopx, Rln3, Kctd17, Mrps6, Vcl, Cth, Pthlh, Rtn4r, Dip2a, Pdgfa, Tmem100, Tjap1, Itpkb, Retreg3, Stac2, Tprkb, Cdv3, Sacm1l, Fgf11, Nrn1,
Dglucy, Map4, Lzts1, Smap1, Cep43, Aox1, Rabl6, Hsd11b1, Wnt5a, Cacng2, Asb4, Slc7a10, Spacdr, Cyp27a1, Zdhhc22, Depdc1b, Ndrg4, Frmd8, Rhbdl3, Bin1, Gfod1, Ufm1, Sh3bgrl2, Arap3, Kcnq3,
Elovl4, Tmc7, Slc48a1, Elovl6, Hcn4, Mob3a, Dhrs3, Asah2, Itm2a, Fndc5, Ptms, Nxph2, Igsf11, Nsg1, Gdap2, Sfxn5, Klhdc7a, Msra, Mtfp1, Pacsin1, Nudt5, Igfbp5, Trpc6, E2f6, Fam167a,
Got1l1, Emc2, Glud1, Plxdc2, Rcn2, Mmgt1, Ocln, Ntrk1, Tmem120b, Sox13, Pls3, Atp8b1, Cd38, Mosmo, Rap1a, Ccng1, Itih3, Rnase1, Ets1, Lrrc49, Rnf7, Ppp2r2b, Litaf, Tmem151b, Chsy3,
Ifitm10, Rasd1, Slc7a11, Casq2, Fez1, Tmem14a, Uhmk1, Selenop, Slc18a3, Cabp7, Cdc42se1, Rab30, Adcyap1, Scg2, Glrb, St6galnac2, Rpn1, Atp6v0b, Tbc1d16, Galnt16, Zbtb18, Slc17a8, Tgm2, Stxbp1, Rab7b,
Btaf1, Tie1, Dhcr7, Spock1, Arc, Unc13d, Ndc1, Septin8, Ethe1, Sdk2, Il1rap, Ubac1, Cuedc1, Epha2, Kcns3, Clec2l, Fitm2, Slc6a11, Inpp5j, Plekhb1, Gab1, Esrrg, Rnf152, Itgb5, Ap3m1,
Bean1, Tmem63a, Mafa, Kif13b, Syndig1, Grm1, Rheb, Ypel3, Slc5a7, Kcnn1, Eps15, Cbln1, Aktip, Dazap2, Ephx1, Pgpep1, Tyro3, Cd34, Asnsd1, Cgnl1, Cds1, Mindy2, Phox2b, Gna12, Git1,
Mxra7, Lmx1a, Pcsk5, Rtn2, Daam2, Dlst, Gpatch4, Pak1, Zfpm1, Enpp1, Rab6b, Rassf4, Anp32b, Fxyd1, Kcnab1, Lancl3, Flrt2, Trac, Irx3, Notch4, Chgb, Chd9, Lrg1, Gramd1b, Psmd12,
Rab5if, Gpx3, Six4, Akain1, Hcn1, P2ry12, Aamdc, Aimp2, Cyp39a1, Sec14l2, Ccdc28a, Sdhaf3, Sema3e, Asrgl1, Tdrp, Tspan14, Abcd2, Mdfic2, Yipf3, Rbfox3, Wdr12, Plxdc1, Syngr1, Adap1, Fads1,
Atp1a2, Zc3h15, Crispld2, Nr2f2, Olfm1, Ppm1j, Slc6a3, Tst, Dubr, Scube1, Fndc4, Nnat, Ndrg3, Ypel2, Cept1, Piga, Rap1gds1, Kctd3, mt-Nd4, Lpar1, Anapc13, Fgfr1op2, Cdk2ap1rt, Tmem47, Zcwpw1,
Prkaca, Wwp1, Gpr37, Tll1, Dnaja4, Ppp1r14a, Ak4, Gng5, Nwd2, Acss1, Kcnj14, Adra2a, Tsen2, Castor1, Map7, Kcnab2, Dtnbp1, Tbx1, Egfr, Rab3ip, Ndor1, Kcng4, Oxr1, Entpd4, Dbh,
Reep5, Ednrb, Tax1bp1, mt-Nd1, Smco3, Pgs1, Ccdc85b, Tnip1, Rnf141, Plekhd1, Susd6, Appl2, Lims2, Lhfpl3, Brsk1, Atp13a4, Sema7a, Hic1, Hpn, Srgap3, Gskip, Camk2g, Nkain2, Efcab14, Ebp,
Rlbp1, Gucy1a1, Slc39a4, Pitpnc1, Mal, Trpm3, Niban2, Zdhhc20, Pglyrp1, Mapk13, Sort1, Gstm2, Elmo1, Dnajb2, Hs3st2, Phlpp1, Pstpip1, Exog, Pcp4l1, Nkx6-2, Cmas, Opcml, Kcnk13, Rgcc, Slc5a3,
Cyb561, Lifr, Srarp, Myh7b, Crlf3, Plod1, Slc19a2, Cdh13, Pgp, Phkg1, Jaml, Prrg4, Pwwp2b, Marveld3, Acyp1, Col14a1, St6gal1, Fth1, Btbd17, Psmc5, Prkcb, Eif5a2, Esrrb, Tmem229b, Atg3,
Oplah, Pfkfb3, Cep83, Arhgef19, Pdgfra, Lrrc8b, Pacrg, Eps8l2, Gpr158, Cdr2l, Slc72a1, Mtss2, Tkt, Slc25a18, Dkk3, Cers2, Myo5b, Rassf3, Entpd3, Necap2, Pls1, Calb1, Adora1, Slc29a4, Asap2,
Idi1-ps1, Laptm4b, Kcnh2, Foxn3, Lgr5, Clic4, Ankrd29, Arhgap44, Camk1d, Coq10b, Fam181b, Gmfb, Gkap1, Neu2, Deptor, Luzp1, Rida, Unc13c, Col6a5, Tnfsf13, Pank1, Gltp, Rhot2, Cmtm5, Nsdhl,
Pkd2l1, Slc18a2, Gabre, Lsm11, Stk39, Cmc2, St3gal5, Cngb1, Shisa6, Dpf3, Mobp, Gatad2a, Gria3, Slc15a4, Lmcd1, Tuba8, Tpbgl, Aqp4, Tango2, Ggt5, Tpd52l2, Ttll7, Ccdc181, Mbnl2, Kif1c,
Naf1, Rab15, Grm3, Tmem41b, Nkain1, Ccdc34, Pnp, Arhgef26, Scrt1, Gal3st4, Fam43b, Fxyd3, Gria4, Pm20d1, Tle6, Cables1, Tgfbr2, Ip6k3, Dok3, Npas1, Rasl10b, Rala, Rnf115, Cxxc5, Npepps,
Bhlhe22, Tpm2, Abcb9, Kif5b, Trnt1, Slc3a2, Snrk, Tomm7, Crhr1, Wnt5b, Mvd, F3, Aspa, Ube2e3, Nmnat2, Zdhhc24, Ighm, Dbp, Gls, Cpd, Kank4, Shh, Klc1, Synj2bp, Kctd11,
Phyhipl, Fads2, Galr1, Txndc16, Gins4, Akirin2, Pde8a, Asb13, Sc5d, Rasgrp3, Ckb, App, Zmynd8, Hcrtr1, Ankrd27, Cpne7, Gatm, Paics, Nppc, Utrn, Mcam, Ddc, Vapa, F2rl2, Kctd5,
Rgs5, Gch1, Kbtbd2, Cldn1, Napepld, Tubb2b, Prdx1, Tcf24, Zswim5, Efhd2, Chrna5, Slco1c1, Ptges3, Tmem229a, Ism1, Gpr3, Mgme1, Dusp14, Trappc2b, Slc36a1, Arhgef4, Pecam1, Wrap53, Enho, Dhcr24,
Cxcl12, Slc6a2, Serinc2, Nhsl1, Dynll1, Scrt2, Plbd2, Vat1l, Padi2, Gas2l1, Sh3bp5l, Agt, Cdc34, Reep1, Tmem39a, Tmem132a, Tab2, Fam98a, Hax1, Gpcpd1, Pcp4, Kcnc1, C1ql3, Lrrc8a, Srxn1,
Tbc1d19, Stmn1, Kras, Fam78a, Slc1a4, Ccni, Myh7, Ap1s1, Hook3, Phtf1, Cdk14, Sox17, Serinc5, Nxph3, Narf, Vamp1, Ift80, Ptcd2, Htr1a, Atp6v0d1, Pkp4, Dlg2, Daam1, Nwd1, Tgfa,
Thrsp, Susd2, Odc1, Rnf130, Peg10, Irag1, Epop, Tmem150c, Sult4a1, Slc4a4, Bend6, Tesc, Strbp, Ndrg2, Anxa4, Jph1, Pgbd5, Cplx1, Gsg1l, Abhd4, Ccdc187, St3gal4, Smim13, Rhoa, Tmem125,
Des, Trnp1, Glmp, Nsf, Kcnj10, Mlc1, Coro2a, Ccr5, Chga, Plpp4, Fpgt, Abhd6, Hpse, Rhoq, Mapre2, Wnt10b, Endod1, Grin2c, Spock2, Llgl2, Napb, Fgf9, Prxl2a, Ccdc28b, Fstl1,
Map6d1, Elovl5, Tmcc2, Hacd3, Eif4g2, Cited1, Znrf2, Lap3, Dexi, Shtn1, Slc25a29, Ghdc, Robo4, Sparc, Kcnj16, Rtn4, Msmo1, Arl3, Dcaf12, Rap2a, Fam13c, Nbl1, Tmbim1, Sgpp2, Atf3,
Hrh1, Entpd2, Clmp, Pvalb, Mapk12, Slc24a2, Wwc1, Plcl1, Ldlrap1, Nr2f6, Pcyt1b, Metrn, Banp, Slc31a1, Mpv17l2, Dynll2, Herc4, Zmat4, Insig1, Prom1, Ptpn3, Bet1, Snap25, Upf2, Qprt,
Ttc32, Erbb3, Cripto, Cdc42ep2, Ubl3, Paqr7, Chst2, Ssc5d, Arid5a, Pid1, Id2, Sipa1l2, Ermp1, Vsnl1, Epha5, Prdx6, Penk, Arsg, Mfsd8, Rph3a, Bcan, Haus8, Glul, Syt13, Sec62,
Ret, Gpr139, Oprd1, Nptn, Glrx3, Adgrl4, Plekho2, Cables2, Pigs, Nrg1, Lrrc20, Trim2, Lxn, Sema5a, Slco3a1, Cldn5, Stard4, Epn2, Sh3bgr, C1ql1, St3gal1, Ncoa7, Lrrc57, Ndufaf2, Pi4k2a,
Rabep1, Tnfaip6, Tpt1, Golph3, Klf4, Pgm2l1, Kcnip4, Lamp1, Zbtb17, Als2cl, Dao, Smyd1, Nat8f6, Vdac1, Spock3, Prph, Fa2h, Khdrbs3, Kcnn3, Txnl4a, Bag3, Sp7, Tmem205, Hsbp1l1, Rasal1,
Ldah, Rundc3a, Ddit4l, Them6, Adora2b, Vamp5, Pip4k2a, Rasgef1b, Lgals1, Kcnn2, Specc1, Rarres2, Dpy19l1, Pla2g6, Fastkd2, Klk6, Hcrtr2, Pogk, Magt1, Map2k4, Acad11, Qdpr, Efnb3, Stard10, Tmem97,
Lmx1b, Fez2, Atp6v1c1, Fam131b, Eng, Tmem50b, Get1, Cyb5b, Bfsp2, Caln1, Eml1, Fam131c, Bace2, Lmo2, Lrrc75a, Cfl2, Ahcyl1, Atp2c1, Cilp, Aggf1, Mvk, Kcnk9, Desi1, Htra1, C2cd4d,
Lss, Jund, Ppip5k2, Tmem140, Cyb5r4, Atp1b3, Retreg1, Lhx4, Me1, Pmepa1, Abcf1, Igf1, Caprin1, Psmc1, Sqle, Mroh5, Sncg, Dusp19, Usp31, Capza1, Rimkla, Eif2s1, Efhd1, Acss2, Taf13,
Bag1, Egr1, Atg5, Galnt18, Lbx1, Ptp4a1, Cdk19, Shb, Oga, Atg12, Acvrl1, Pltp, Mapkap1, Pfkm, Adra1d, Chrm4, Armc1, Vipr2, Pcdhac2, Emcn, Dhdds, Fdps, Slc16a6, Nras, Kctd21,
Nr4a3, Chodl, Dbi, Pacs2, Rdh11, Ccdc190, Sgcg, Hmgcs1, H2aj, Kcmf1, Gnal, Cop1, Lpgat1, Vapb, Dpysl2, Ppa1, Ypel5, Stap2, Necab2, Reep6, Lrrc46, Syt17, Gjb6, Dram2, Tinagl1,
Paqr6, Sec22b, Vwa1, Bola2, Cav1, Scamp5, Bhlhe40, Septin7, Crebl2, Elavl2, Ube2ql1, Cat, Mapk9, Vti1b, Kcnmb4, Meox1, Fbln7, Nefl, Agpat4, Lrrk1, Mtmr6, Tvp23b, Ntng2, Sh3pxd2a, Cd81,
Gal3st1, Prnp, Nebl, B3gnt2, Carns1, Paqr4, Tspan12, Armh4, Sdc4, Aldoc, Pcmtd1, Plekho1, Arl6ip1, Ppp1r1b, Pxdc1, Prss35, Egflam, Dctn2, Ngfr, Ccp110, Paip2, Aif1l, Rcsd1, Inpp5a, Wasl,
Plcb3, Npr1, Slc20a1, Arrdc3, Calm1, Chordc1, Hat1, Ctnnbip1, Cystm1, Tns1, Tmem52, Il33, Frem3, Clmn, Clstn2, Lrp4, Acat2, Vgll4, Atp1b1
